Eplerenone_NCI-H1792
Homo sapiens, Harmonizome dataset Tahoe Therapeutics Tahoe 100M Perturbation Atlas

Eplerenone perturbation in NCI-H1792 cell line (Tahoe Therapeutics)

Set type: drug perturbation
Association: gene-drug perturbation associations by differential expression of gene following drug perturbation
Measurement: gene expression by RNA-seq

Increased expression (100):
PDE4D, FNDC3B, TRIO, GRB10, ITPR1, CDH13, EFNA5, AGAP1, SIPA1L1, FAM20C, SDK1, CAMK1D, SMAD3, CD44, USP34, NRG1, CD55, DPYD, NAMPT, NHS, DOCK5, PSD3, PTPN12, SRGAP1, DSCAM,
NAV2, FN1, MAP4K4, APBB2, DST, OSMR, ABCA1, PARD3, EXT1, TAS2R14, IGF1R, MACF1, LHFPL2, CACNA2D3, RBM39, PRELID2, PITPNC1, ATXN1, PALM2AKAP2, HIVEP2, NRP1, RERE, AKAP13, ANTXR2, ZEB2,
LPP, ETV6, LRMDA, PPFIBP1, ADD3, MAML3, ITGA2, FAM107B, ANO6, NEDD4L, MTSS1, AOPEP, NPAS2, HMGA2, OXR1, SIK3, IMMP2L, MSRB3, ASCC3, ANKRD36, ZC3H12C, UBR4, DIP2C, SEPTIN9, ARHGAP5,
JARID2, ANKRD11, EGFR, GPC6, EXOC6B, MAGI2, RAI14, ABTB2, KYNU, MYH9, ZFAND3, NBAS, VEGFA, EXOC4, PTK2, JMJD1C, SLC5A3, EEF1A1, ANKRD28, HIPK2, FNIP1, MYO1E, GALNT18, DCBLD2, NPC1

Decreased expression (100):
GAPDH VIM TMSB10 FTL MT2A HSP90B1 PTMA RPS19 RPLP1 RPS6 COXFA4L3 RPLP2 RPS8 EIF1 RPL35A P4HB RPL36 RPL32 RPS12 RPS3 RPS29 RPL23 RPL34 IER3 SERPINE1
RPL37A RPS25 RPS21 RPL12 MARCKS RPL31 HMGA1 TPT1 S100A6 NDRG1 RPL9 RPL19 RPL28 RPS13 PCBP2 RPS23 B2M S100A10 PDIA3 RPS11 PFN1 RPL11 RPS24 RPL17-C18orf32 AKAP12
RPS16 BASP1 RPS17 RPL37 RPLP0 RPS27 RPL7A SEC61G RPL18 S100A9 LGALS1 RPS5 LDHA RACK1 RPL5 IFITM3 ENO1 ANGPTL4 PABPC1 IFI6 ATP5MC2 GSTP1 STC1 UQCRB RPL8
ZFP36L1 RPL30 FTH1 EGR1 GNAS RPL13A RPL15 PLIN2 RPL35 CLEC1B HILPDA RPL27A ADM RPL36A DDIT3 SLC38A1 RPS14 SERF2 UBC FAM162A HLA-B RPS10 TPI1 VDAC1 PHLDA1
